# Allopurinol

Organism: Homo sapiens
Source: Enrichr library LINCS L1000 Chem Pert Consensus Sigs
Set type: genes differentially expressed after treatment with a drug or compound
Resource: https://maayanlab.cloud/sigcom-lincs/#/Download

Up-regulated or higher (245):
A2M, ABCA12, ACAT2, ADAT1, ADGRA2, ADGRF5, AKR7A2, AKR7A3, ANOS1, ANXA6, ARHGAP29, ARHGDIB, ASRGL1, ASS1, ATP8A1, ATXN1, BANK1, BCHE, BEX3, BMPR1A, BRD3OS, CALML5, CCDC86, CCL19, CD44,
CD93, CDSN, CHI3L2, CHMP6, CHST1, CKAP4, CLDN3, CNR1, COL1A2, COL3A1, COL4A5, COL5A2, COL6A2, COL6A3, COLEC12, COTL1, CST6, CTSH, CWH43, CXCL14, CYP39A1, CYTL1, DCLK1, DDAH1, DEGS1,
DKK2, DLK1, DNAJA3, DNAJC12, DPP4, DSC1, DSG1, EEF1A2, EGLN3, EIF1AY, ELP1, EMID1, EMX2, ENPEP, EPB41L4B, EPHA4, EPS8, ESR1, EXPH5, EXT1, FANCG, FCER1A, FCER2, FEN1, FLG,
FNBP1, FOXA1, FSTL1, GAL, GAREM1, GGCT, GJA1, GNAS, GNE, GNMT, GOLM1, GSTT1, GTPBP8, HBB, HLA-DQA1, HLA-DQB2, HMG20B, HNMT, HOPX, HOXA10, HOXB13, HOXB6, HOXC10, HSDL2, IL11RA,
IL20RA, IMPA2, ITGA4, KCNN2, KDM5D, KLK2, KLK3, KLK6, KLK8, KRT1, KRT2, LAMA4, LAMP5, LAPTM4B, LAT2, LCE2B, LEF1, LGALS1, LMNB1, LMNB2, LMO2, LPAR1, LPCAT1, LSM5, MAF,
MAGEA11, MAP7, MARCKSL1, MAST2, MB, MCM2, MCM3, MCM6, MECOM, MELK, MEOX2, METRN, METTL9, MGP, MLF1, MLPH, MNAT1, MPPED2, MPZL2, MRPS2, MRPS35, MYBPC1, NBL1, NEFH, NELFB,
NELFCD, NELL2, NES, NFATC3, NFE2L3, NID1, NID2, NME4, NOTCH2NLA, NSMF, NUAK1, NUCKS1, NUP85, NVL, NXN, OLFM1, PAEP, PAPSS2, PARP8, PCOLCE, PCSK1, PGAM1, PLEKHA5, PLPP2, POSTN,
PPARG, PPP1R26, PRC1, PRDX2, PRKCH, PRPF19, PRPF4, PRR7, PTCH1, PTPRC, PTPRN2, PWP1, RAPGEF4, RBM26, RELB, RET, RHOBTB3, RNASE1, RNASE6, RPS4Y1, RRM1, RTN1, RTN2, RUNX3, RXRA,
S100A2, SCGB2A1, SEZ6L2, SFTPA2, SFTPB, SIX1, SLC12A8, SLC2A4RG, SMPDL3A, SNRNP25, SORL1, SPAG16, SPON2, SPRY1, SPRY4, ST3GAL6, STK10, STUB1, TACSTD2, TARP, TDO2, TGFBI, TGFBR3, TIAM1, TLR4,
TMEM158, TMEM176B, TMEM254, TMEM45A, TMSB15A, TNFSF10, TNIK, TOP2A, TRIB2, TRIP13, TSPAN12, TSPAN8, TYRP1, USP6NL, VANGL1, VCAM1, VEGFA, ZBTB20, ZIC1, ZNF395

Down-regulated or lower (242):
CHPT1 SERPINA3 MN1 KLHL21 F8 RBP4 DKK1 STEAP3 FEZ1 KIF2C HSPH1 ZC3H12A EGR1 MMD SLC7A5 TMBIM1 EFEMP1 IGFBP6 VEGFC MYO5C PGD PCK2 RRAS TFF2 SIRPA
MFAP5 DYRK3 GATA6 MT1X CYFIP1 LTBP2 G0S2 GPX1 MYRF MT2A SIK1 PLAU KRT7 STOM GNPTAB ALDH1A3 PLIN1 SORBS1 CES1 C3 FGFR3 FDX1 GZMB KRT18 CREB3L2
SAR1B YPEL5 MT1H UBE2G1 TRAM1 AKR1B10 FGG CCN5 CAV2 MAN1A1 TM4SF4 ADH1B VSIG4 MMP1 FADS3 ABI1 CEACAM6 SERPINB1 SERPING1 IL1R1 ANPEP TP53I3 AKR1C2 PDIA3 MUC5AC
SLIT3 TMEM47 GNG11 FHL1 RAB11A MT1G PPP1R15A C2CD5 EIF5A PTP4A1 KLF2 CTSZ TNS1 SMC6 CCDC92 E2F2 CIAO3 ADIRF RAB21 HMOX1 TBXA2R VTN HSPA12A GCH1 DNAJB9
ABHD4 VAT1 SAT1 TOB1 LRRN3 MAMLD1 ASAP2 RAB1A KRT8 APOB MT1HL1 AKR1C3 CFD AKR1C1 GPNMB SLC5A6 TNFAIP3 SERPINE1 TCEA1 SPINT2 IFRD1 TSPAN13 SLC31A2 ELF3 PLPP3
CTSB MGAM KLF9 GPX3 FST RGCC CAV1 SLC2A3 EIF1B BAMBI AKAP12 TF SLC30A1 NT5E SPRR3 EIF5 RARRES1 NLRP2 BIK ALDH3A1 DNTT CNN1 LMCD1 CYBA SLC7A7
PFKFB3 NTM PSCA SRC SEMA3C STC2 ATF3 MST1 PCNA RPS27L GPX2 RETSAT EIF2S3 S100P AKIRIN1 USO1 MOSPD1 EPS8L2 PTGES SERPINA5 SCD JAM2 CAST SPINK1 SQOR
MCL1 CIDEC BPGM VAMP8 MME AK4 IL6ST GAS1 DNAJB4 GLUL LAIR1 SGCE ISG20 GAS6 MAP1LC3B GEM LYPLA1 TFPI2 SRPX RRAGD NR3C1 DPEP1 ALDH1A1 FGA CRYAB
DNAJC6 YME1L1 AREG KRT19 DEPP1 ACSL3 CXCL12 LTBP1 TKTL1 FOSB CRNN THBS1 CHRDL1 RHOB ORM1 ADD3 FGB DUSP1 CRISP3 SPTBN1 ACKR3 PRELP DCK HTRA1 FBLN5
CLU TSC22D3 ITGB1BP1 RUNX1 CDKN1A MAP2K3 PER1 FKBP1B DRAM1 GLA SORBS2 SNAP25 MYO1B REG1A MAP1A NUDT9 BTG1
